# A549 RUCAPARIB 1ΜM 72H

Organism: Homo sapiens
Source: Enrichr library Sciplex Drug Perturbation Signatures 2025
Set type: genes differentially expressed after treatment with a drug or compound
Resource: https://jaspar.elixir.no/

Up-regulated or higher (500):
ABCC1, ABL1, ABLIM1, ACTR2, ADAM17, ADNP, ADNP2, AEBP2, AFF1, AFF4, AKAP12, AKIRIN1, ALCAM, ALDH3B1, ANK3, ANKRD28, ANXA4, AQR, ARB2A, ARFGEF1, ARFGEF3, ARHGAP12, ARHGAP26, ARHGAP29, ARHGAP32,
ARHGAP5, ARHGEF12, ARHGEF28, ARID2, ARIH1, ARMC9, ARNT2, ARPP19, ASL, ASXL2, ATAD1, ATAD2B, ATF4, ATOSA, ATP13A3, ATP2A2, ATP2B1, ATP2C1, ATRX, BASP1, BAZ1A, BBS4, BCAS3, BCL9L, BICC1,
BMP6, BMPR1B, BMPR2, BOD1L1, BRAF, BRWD3, BTF3L4, CA12, CACNA2D1, CACNB2, CADPS2, CALD1, CAMK1D, CAMK2G, CASK, CBFA2T2, CBR4, CBX5, CCDC142, CCSER2, CD109, CD46, CD55, CDC42, CELF1,
CERT1, CFH, CHGB, CHPT1, CLASRP, CNKSR2, CNKSR3, CNOT11, CNOT6, CNTNAP3, CNTNAP3B, COG7, COL27A1, COL4A5, CP, CPEB4, CPLANE1, CPLX2, CPM, CREBBP, CRIM1, CRK, CSGALNACT1, CST1, CSTPP1,
CTDSPL, CYB5B, CYP24A1, CYP3A5, CYTH3, DCBLD2, DCDC1, DDX10, DENND4A, DENND5B, DGKD, DNAH14, DNAH5, DNAJC10, DNAJC22, DNM2, DNM3, DOCK5, DSG2, DUSP16, DYNC2I1, EBF1, EEF1B2, EHBP1, EIF2AK3,
EIF3A, ELL2, ELOF1, ELP2, EML4, ENAH, ENOSF1, ENSA, EPAS1, EPB41L1, EPS8, ERC2, ERN1, ESYT2, ETV6, EVA1C, EVI5, FAM107B, FAM168A, FAM219A, FBXL20, FBXO11, FBXO16, FBXO34, FBXW7,
FCGBP, FGA, FGG, FHIT, FILIP1, FN1, FNDC3A, FNDC3B, FOXO1, FRMD3, GALNT10, GALNT15, GBE1, GCC2, GCNT3, GDA, GEN1, GFPT1, GGNBP2, GGT7, GNB1, GNPDA1, GOLGB1, GOLPH3L, GON4L,
GPCPD1, GPD2, GPRIN3, GRB10, HLCS, HM13, HMG20A, HNRNPU, HNRNPUL1, HSPA12A, HSPA8, HSPA9, IBTK, IDE, IFT43, IGFBP3, IGSF1, IL17RA, INPP4B, IP6K2, IRF2BP2, ITGAV, ITGB5, ITPRID2, ITPRIPL2,
JARID2, KANSL3, KAT6B, KCNT2, KEAP1, KIAA1958, KIF13B, KIF16B, KLF12, KLF6, KLF7, KLHL5, KMT2A, KMT2E, KYNU, LDHA, LDLR, LGALS3BP, LIMCH1, LIMS1, LITAF, LOC102724023, LONP2, LOXL2, LPGAT1,
LRBA, LRCH3, LRP10, LRRC41, LRRFIP2, LTBP1, MAGI2, MAML3, MAN1A2, MAP1B, MBTD1, MCU, MED27, MEF2A, METTL16, MGLL, MICAL3, MICU1, MKLN1, MMAB, MMD, MNAT1, MON2, MORF4L1, MRC2,
MRPL13, MTCL1, MTHFD1L, MTUS1, MUC5B, MYADM, MYO10, MYO6, NAA50, NAP1L1, NBEA, NCKAP5, NECTIN2, NECTIN3, NEDD9, NEK9, NFAT5, NFIA, NFYC, NKTR, NOP53, NPAS2, NR3C1, NR4A1, NRG1,
NT5C2, NTN4, NTS, OGA, OPHN1, OPTN, OSBP, P4HA1, PABPC1, PALLD, PAPOLA, PAPPA, PAPSS2, PAQR5, PCM1, PCSK5, PDE1A, PDLIM5, PDS5A, PDXDC1, PDZD2, PDZD8, PERP, PGK1, PIAS1,
PIKFYVE, PITPNA, PLA2G4A, PLCB1, PLCH1, PLD5, PLEKHH2, PLOD2, PON2, PPP1R12B, PPP3CA, PPP4R3A, PRG2, PRKCA, PRKCE, PROCR, PROS1, PRSS23, PSD3, PSMD11, PSME4, PTBP2, PTBP3, PTEN, PTGS2,
PTK2, PTP4A1, PTPRK, PTPRM, RAB1A, RAB2A, RAB31, RABAC1, RACK1, RAI14, RALGAPA1, RALGPS2, RAPH1, RASEF, RB1CC1, RBBP8, RBM47, RBMS2, RERE, REV3L, RGS17, RHOBTB1, RHPN2, RICTOR, RIMKLB,
RIN2, RNF115, RNF170, RNF19A, RNF38, RNF41, RNMT, RNPEP, ROCK2, RPL12, RPS16, RPS2, RPS6, RPS8, RRBP1, RSRC2, RSRP1, RTN4, SAMD4A, SBF2, SCAF11, SEC22A, SEC24A, SEC24D, SEC31A,
SEC63, SELENOI, SEMA3C, SERGEF, SESTD1, SETBP1, SFSWAP, SFTPA2, SH3D19, SH3KBP1, SH3RF1, SHANK2, SHLD1, SHTN1, SIK3, SIL1, SKIL, SKP1, SLC12A2, SLC16A3, SLC23A1, SLC25A21, SLC2A13, SLC33A1, SLC35F3,
SLC35F5, SLC36A4, SLC37A3, SLC38A1, SLC38A2, SLC4A7, SLC7A11, SMAD2, SMAP1, SMIM14, SMOC1, SNAP25, SNAPC3, SNTB2, SNX13, SNX9, SOX4, SPAG1, SPAG9, SPAST, SPATA6L, SPATS2, SRGN, SRSF4, SSR1,
ST3GAL3, STRN3, STT3B, SVIL, SYNJ2, SYT17, SYTL2, TACC1, TANC2, TAOK3, TASP1, TBC1D8, TFF1, TFPI, TGFBR1, THSD4, THSD7A, TIPARP, TJP1, TM4SF20, TM9SF2, TM9SF3, TMEM156, TMEM230, TMEM41B,
TMEM65, TMOD3, TNFAIP8, TNFRSF10D, TNFSF15, TNRC18, TOP1, TP63, TPT1, TRAF5, TRAPPC9, TRIM44, TRIO, TRIP12, TRPC4AP, TSEN2, TSPAN14, TTC17, TTC19, TTC28, TTC3, UACA, UBAP1, UBXN2A, UCHL1,
USP22, USP34, USP9X, USP9Y, UTRN, VCAN, VIM, VKORC1L1, VPS36, VPS51, VPS54, VRK2, WDR43, WSB1, XBP1, ZBTB38, ZFHX3, ZKSCAN1, ZMYM2, ZNF33B, ZNF496, ZNF532, ZNF638, ZSWIM5, ZSWIM6

Down-regulated or lower (500):
AAK1, ABCC2, ABCC3, ABHD3, ABTB3, ACACA, ACLY, ACTN4, ADCY9, ADD2, ADGRA3, AGR2, AGTPBP1, AKAP13, AKR1B10, AKR1C1, AKR1C3, ALDH1A1, ALDH3A1, ANAPC11, ANP32B, ANXA1, APBB2, ARHGAP11B, ARHGAP35,
ARHGEF2, ARID1B, ARL6IP5, ARL6IP6, ARTN, ASH1L, ASPH, ASPM, ATAD2, ATP1B3, ATP5MC1, ATXN1, AUP1, AURKA, B4GALT1, B4GALT5, BABAM2, BAZ1B, BBX, BLM, BLTP2, BLVRB, BORCS5, BRCA2, BRI3BP,
BRIP1, BSG, BTN3A3, BUB1, CACNA1D, CALR, CAMK2D, CAMKMT, CAPNS1, CAPZB, CARMIL1, CAVIN1, CC2D1A, CCND1, CCT6A, CD151, CD81, CDC25B, CDK6, CEACAM6, CEMIP2, CENPF, CENPK, CENPP, CEP128,
CFAP97, CHD1L, CHORDC1, CKAP5, CLASP1, CLASP2, CLCN3, CLDN2, CLIP1, CLIP2, CLMN, CLTC, CLU, CMIP, CMSS1, CNTN1, COMMD1, CORO1C, COX8A, CPEB2, CRADD, CRTC3, CTBP2, CUEDC1, CUL4A,
CYBA, CYSTM1, DAD1, DAPK1, DBF4B, DCAF6, DDB2, DDHD1, DDX46, DGKG, DHDDS, DHX36, DIAPH2, DIAPH3, DIP2B, DMWD, DNAAF9, DNAJC5, DNM1, DNMBP, DOCK1, DROSHA, DUSP4, ECT2, EGLN1,
EIF2S2, EIF3K, EIF4G2, EMP2, EMSY, ENO1, ERGIC1, EXOC4, EYA4, FADS2, FAM81A, FANCA, FARS2, FARSB, FASN, FAU, FBL, FBXO17, FBXW11, FDPS, FGD6, FGFR1, FKTN, FLNA, FLNB,
FTL, FXYD5, GABRB3, GAPDH, GART, GATAD2A, GATAD2B, GFM1, GMPS, GPBP1L1, GPC1, GPC6, GPRC5A, GPS1, GPX2, GRB2, GRK5, GSK3B, GSTCD, HACD3, HBS1L, HEATR1, HEATR5B, HECTD1, HECW1,
HERC1, HIF1A, HNRNPAB, HP1BP3, HPCAL1, HSP90AA1, HSP90B1, HSPD1, HTATSF1, HYCC1, IARS1, IDH1, IER3, ILF2, IMMP2L, INTS7, IQGAP1, IRF3, ITGA6, JADE3, JPT1, KANK1, KANSL1, KDELR1, KDM3B,
KDM5A, KDM6A, KHDC4, KIAA0319, KIAA0753, KIF18B, KIF4A, KIRREL3, KLHDC4, KMT2C, KNTC1, KPNB1, KRT18, KRT7, KRT8, KRT81, KSR1, KTN1, LAMB1, LARP1B, LBR, LGALS12, LIMK1, LLGL2, LMNA,
LPCAT3, LPP, LRIG1, LRP1B, LSM14A, MACF1, MAP3K13, MAP3K2, MAP7, MCCC1, MCM4, MCM8, MDM2, MED13L, MELK, MGAT5, MKI67, MLF2, MLLT10, MORC4, MPG, MPHOSPH9, MPRIP, MROH1, MRPS27,
MRPS34, MTDH, MTRFR, MUSK, MYH10, MYL6, MYO18A, MYO19, MYO1E, MYO9A, MZT2A, NCAPD2, NCAPG2, NCOA3, NCOR1, NCOR2, NDC1, NFE2L2, NHSL1, NMT1, NOP56, NPC1, NPLOC4, NPM1, NQO1,
NR6A1, NRCAM, NRP1, NSMCE2, NSRP1, NT5C3A, NUCB1, NUP160, NUP62CL, OLA1, OSBPL3, OSBPL8, P3H4, P4HB, PA2G4, PALB2, PALS1, PATJ, PCDHB16, PCMT1, PDCD11, PDE10A, PDE3A, PDE4B, PDE4D,
PDE7B, PDIA6, PDS5B, PHACTR4, PHF14, PHGDH, PIGF, PKM, PKN1, PKP4, PLCB4, PLCE1, PLEC, PLEKHA5, PLIN4, PLP2, POFUT3, POLK, POTEF, PPIB, PPM1G, PPP1CA, PPP1R9A, PPP2R2A, PPP2R5E,
PPP6R2, PRC1, PRDX1, PRKDC, PROC, PRRC2B, PSMB7, PSMD1, PSMD14, PTGES2, PTGES3, PTPN4, QRICH1, R3HDM1, RAB10, RAB11FIP3, RAB35, RAB3GAP1, RAD18, RAD51B, RAD9A, RANBP2, RAPGEF1, RBCK1, RBL1,
RBM10, RCOR1, RFWD3, RGS20, RHOT1, RIC8B, RNF149, RNF213, RNPS1, ROBO1, RPL23, RPL32, RPL35, RPL38, RPL39, RPL4, RPLP1, RPS14, RPS27, RPS29, RPS6KB1, RREB1, RRP12, RSPO3, RTN3,
S100A11, S100A4, S100A6, SAFB, SASH1, SCAI, SCD, SCN8A, SDC1, SEC61A1, SEMA3A, SEPTIN7, SEPTIN9, SERPINA2, SET, SFXN5, SLC22A23, SLC25A2, SLC2A6, SLC39A11, SLC3A2, SLC6A16, SLC7A5, SLC9A8, SLCO3A1,
SMAD3, SMC4, SMG6, SMIM44, SMYD3, SNRPA, SNRPB, SNX17, SNX8, SP3, SPECC1, SPG11, SPIDR, SPTBN1, SQSTM1, SREBF1, SREBF2, SRGAP1, SRPK2, SRSF7, ST3GAL2, ST6GAL2, STAT3, STIL, STK39,
STXBP4, SUCLG2, SUGP2, SUPT16H, SUPT6H, SYNE2, TACC3, TAF12, TAF2, TASOR, TASOR2, TBC1D22A, TCF7L2, TEX10, TFCP2, TGM2, THADA, TIMP2, TMED3, TMEM245, TMEM97, TMSB10, TNFRSF1A, TNRC6A, TNS3,
TOP2A, TOP6BL, TOR1AIP2, TPI1, TPM3, TPX2, TRAF3, TRAP1, TRAPPC12, TRERF1, TTC23, TTC6, TUBA1B, TUBB, TUT7, TXN2, UBE2B, UBE3C, UBL4A, UGDH, ULK4, UQCR11, URI1, USP32, USP47,
VEZT, VMP1, VPS13B, VPS13C, VPS72, WAPL, WDFY3, WDHD1, WDPCP, WDR27, WDR62, WWC1, WWOX, XPO1, XRCC6, YWHAE, ZC3H3, ZCCHC8, ZFAND6, ZFR, ZFYVE9, ZNF280D, ZNF565, ZNF609, ZNRF3
